Organism: Homo sapiens
Source: Enrichr library LINCS L1000 Chem Pert
Set type: genes differentially expressed after treatment with a drug or compound
Resource: https://clue.io/

Up-regulated or higher (74):
ABHD2, ADCYAP1, AKR1C2, AKR1C3, APOE, ARG2, ARHGEF6, ASRGL1, BNC2, BTF3P11, C2CD5, C5, CAMSAP2, CAPG, CBLL1, CCDC144A, CCL25, CD40, CDH3, CDHR1, CGGBP1, COL8A2, CPA4, CRY2, CRYGB,
CTF1, CYP2A7, CYP3A4, CYP4A11, DNMT3L, DPM2, DRD2, DSE, DYNC2LI1, ENDOU, EPOR, ERLIN1, FBXO9, FHL1, GATA3, GRID2, GTSE1, H4C1, HFE, HK1, IGHM, INO80B, ITGA2B, KLHL26, LIMCH1,
MNAT1, NR0B1, NR0B2, NRF1, OXSR1, PLS1, PSMA7, RASGRP2, RBM15B, RFC5, RRP8, SLC27A3, SNCA, THAP11, TMEM258, TRIM13, VIPAS39, VWA7, WASHC3, ZNF783, ZNF79, ZNHIT2, ZNHIT3, ZNHIT6

Down-regulated or lower (85):
- CD24 (CD24 molecule)
- FLJ42627 (uncharacterized LOC645644)
- CHL1 (cell adhesion molecule L1 like)
- STAMBP (STAM binding protein)
- ANGPT2 (angiopoietin 2)
- POP4 (POP4 ribonuclease P/MRP subunit)
- ARSD (arylsulfatase D)
- DOCK5 (dedicator of cytokinesis 5)
- BTBD7 (BTB domain containing 7)
- AP1M2 (adaptor related protein complex 1 subunit mu 2)
- CBFA2T2 (CBFA2/RUNX1 partner transcriptional co-repressor 2)
- CACNB1 (calcium voltage-gated channel auxiliary subunit beta 1)
- ATN1 (atrophin 1)
- FTSJ1 (FtsJ RNA 2'-O-methyltransferase 1)
- CA12 (carbonic anhydrase 12)
- BAHD1 (bromo adjacent homology domain containing 1)
- CACYBP (calcyclin binding protein)
- BABAM2 (BRISC and BRCA1 A complex member 2)
- HNRNPH2 (heterogeneous nuclear ribonucleoprotein H2)
- PPP2R3C (protein phosphatase 2 regulatory subunit B''gamma)
- HBB (hemoglobin subunit beta)
- DRAM1 (DNA damage regulated autophagy modulator 1)
- SGCB (sarcoglycan beta)
- XBP1 (X-box binding protein 1)
- ASAP3 (ArfGAP with SH3 domain, ankyrin repeat and PH domain 3)
- ASIC2 (acid sensing ion channel subunit 2)
- IKBKE (inhibitor of nuclear factor kappa B kinase subunit epsilon)
- GMNN (geminin DNA replication inhibitor)
- CPNE6 (copine 6)
- NR3C1 (nuclear receptor subfamily 3 group C member 1)
- ARHGAP33 (Rho GTPase activating protein 33)
- ALDH3B1 (aldehyde dehydrogenase 3 family member B1)
- EID1 (EP300 interacting inhibitor of differentiation 1)
- GRN (granulin precursor)
- SPDL1 (spindle apparatus coiled-coil protein 1)
- MAN2B1 (mannosidase alpha class 2B member 1)
- CAPNS1 (calpain small subunit 1)
- PIN1 (peptidylprolyl cis/trans isomerase, NIMA-interacting 1)
- PPIL2 (peptidylprolyl isomerase like 2)
- CDH4 (cadherin 4)
- DNAJC22 (DnaJ heat shock protein family (Hsp40) member C22)
- CBLB (Cbl proto-oncogene B)
- GYG2 (glycogenin 2)
- NPR1 (natriuretic peptide receptor 1)
- NOTCH1 (notch receptor 1)
- BCKDHB (branched chain keto acid dehydrogenase E1 subunit beta)
- AKT1 (AKT serine/threonine kinase 1)
- TENT4A (terminal nucleotidyltransferase 4A)
- COPZ1 (coat protein complex I subunit zeta 1)
- AICDA (activation induced cytidine deaminase)
- BATF (basic leucine zipper ATF-like transcription factor)
- CAPRIN1 (cell cycle associated protein 1)
- DYRK2 (dual specificity tyrosine phosphorylation regulated kinase 2)
- ATXN2L (ataxin 2 like)
- ADAM17 (ADAM metallopeptidase domain 17)
- NR2E3 (nuclear receptor subfamily 2 group E member 3)
- DEFB1 (defensin beta 1)
- CR2 (complement C3d receptor 2)
- ARHGAP28 (Rho GTPase activating protein 28)
- COL4A1 (collagen type IV alpha 1 chain)
- ESRRA (estrogen related receptor alpha)
- EEF1D (eukaryotic translation elongation factor 1 delta)
- EP400 (E1A binding protein p400)
- CEP135 (centrosomal protein 135)
- COCH (cochlin)
- KRT31 (keratin 31)
- GABRR2 (gamma-aminobutyric acid type A receptor subunit rho2)
- CHD3 (chromodomain helicase DNA binding protein 3)
- ACOX1 (acyl-CoA oxidase 1)
- TWF2 (twinfilin actin binding protein 2)
- COL19A1 (collagen type XIX alpha 1 chain)
- CDKN2D (cyclin dependent kinase inhibitor 2D)
- PTPN1 (protein tyrosine phosphatase non-receptor type 1)
- AAGAB (alpha and gamma adaptin binding protein)
- PWP1 (PWP1 homolog, endonuclein)
- GTF2E2 (general transcription factor IIE subunit 2)
- GMFB (glia maturation factor beta)
- NAXD (NAD(P)HX dehydratase)
- GADD45B (growth arrest and DNA damage inducible beta)
- CCDC30 (coiled-coil domain containing 30)
- CNOT7 (CCR4-NOT transcription complex subunit 7)
- APC2 (APC regulator of Wnt signaling pathway 2)
- DSG2 (desmoglein 2)
- CD28 (CD28 molecule)
- TLCD3A (TLC domain containing 3A)

Gene set: CPC001 HA1E 24H-tyrphostin ag 1478-10.0
